LJP005 HA1E 24H-GSK-1059615-10
Homo sapiens, Enrichr library LINCS L1000 Chem Pert

Set type: genes differentially expressed after treatment with a drug or compound
Resource: https://clue.io/

Up-regulated or higher (76):
- ADCY1 (adenylate cyclase 1)
- ADH1B (alcohol dehydrogenase 1B (class I), beta polypeptide)
- ARG1 (arginase 1)
- ARHGAP32 (Rho GTPase activating protein 32)
- ARHGEF2 (Rho/Rac guanine nucleotide exchange factor 2)
- ARL4C (ARF like GTPase 4C)
- ASPN (asporin)
- C5 (complement C5)
- CALHM2 (calcium homeostasis modulator family member 2)
- CAPRIN2 (caprin family member 2)
- CCDC68 (coiled-coil domain containing 68)
- CD44 (CD44 molecule (IN blood group))
- CHI3L1 (chitinase 3 like 1)
- CLEC2B (C-type lectin domain family 2 member B)
- COL3A1 (collagen type III alpha 1 chain)
- COQ8A (coenzyme Q8A)
- CPS1 (carbamoyl-phosphate synthase 1)
- CPSF1 (cleavage and polyadenylation specific factor 1)
- CPT1A (carnitine palmitoyltransferase 1A)
- CSTA (cystatin A)
- CTBP1 (C-terminal binding protein 1)
- CTSK (cathepsin K)
- CYB561 (cytochrome b561)
- CYP2E1 (cytochrome P450 family 2 subfamily E member 1)
- DEPP1 (DEPP autophagy regulator 1)
- DST (dystonin)
- DUSP6 (dual specificity phosphatase 6)
- EGR1 (early growth response 1)
- EPHA4 (EPH receptor A4)
- ETV1 (ETS variant transcription factor 1)
- FRZB (frizzled related protein)
- GPR37 (G protein-coupled receptor 37)
- GSDMB (gasdermin B)
- GUSBP11 (GUSB pseudogene 11)
- HMOX1 (heme oxygenase 1)
- HSD17B2 (hydroxysteroid 17-beta dehydrogenase 2)
- IDO1 (indoleamine 2,3-dioxygenase 1)
- IGKV4-1 (immunoglobulin kappa variable 4-1)
- INSR (insulin receptor)
- ITGB4 (integrin subunit beta 4)
- JUP (junction plakoglobin)
- KYNU (kynureninase)
- LGALS3 (galectin 3)
- LGALS8 (galectin 8)
- LOC100272216
- LPAR2 (lysophosphatidic acid receptor 2)
- MACF1 (microtubule actin crosslinking factor 1)
- MLPH (melanophilin)
- NELL2 (neural EGFL like 2)
- NT5E (5'-nucleotidase ecto)
- NVL (nuclear VCP like)
- OSBPL3 (oxysterol binding protein like 3)
- PCDH17 (protocadherin 17)
- PLPP2 (phospholipid phosphatase 2)
- PRKAR2B (protein kinase cAMP-dependent type II regulatory subunit beta)
- PSD3 (pleckstrin and Sec7 domain containing 3)
- PTN (pleiotrophin)
- RAPGEF5 (Rap guanine nucleotide exchange factor 5)
- RBP1 (retinol binding protein 1)
- RGCC (regulator of cell cycle)
- RIMS3 (regulating synaptic membrane exocytosis 3)
- RNASE1 (ribonuclease A family member 1, pancreatic)
- RUNX3 (RUNX family transcription factor 3)
- S100A7 (S100 calcium binding protein A7)
- SELENOP (selenoprotein P)
- SERPINB5 (serpin family B member 5)
- SERPINF1 (serpin family F member 1)
- SLC38A2 (solute carrier family 38 member 2)
- SLC75A1 (solute carrier family 75 member 1)
- SOX4 (SRY-box transcription factor 4)
- SPRY4 (sprouty RTK signaling antagonist 4)
- SRD5A1 (steroid 5 alpha-reductase 1)
- STX1A (syntaxin 1A)
- TNNT1 (troponin T1, slow skeletal type)
- TPBG (trophoblast glycoprotein)
- ZNF91 (zinc finger protein 91)

Down-regulated or lower (93):
- MSMO1 (methylsterol monooxygenase 1)
- RRS1 (regulator of ribosome synthesis 1)
- SLC26A2 (solute carrier family 26 member 2)
- ABCE1 (ATP binding cassette subfamily E member 1)
- HSPB8 (heat shock protein family B (small) member 8)
- PFN2 (profilin 2)
- EGF (epidermal growth factor)
- PAX8 (paired box 8)
- GSTM3 (glutathione S-transferase mu 3)
- ODC1 (ornithine decarboxylase 1)
- TNFAIP3 (TNF alpha induced protein 3)
- CRYAB (crystallin alpha B)
- SLC25A46 (solute carrier family 25 member 46)
- TXNDC9 (thioredoxin domain containing 9)
- IGFBP3 (insulin like growth factor binding protein 3)
- PRSS23 (serine protease 23)
- CNN3 (calponin 3)
- TFAM (transcription factor A, mitochondrial)
- P4HA2 (prolyl 4-hydroxylase subunit alpha 2)
- BST2 (bone marrow stromal cell antigen 2)
- CXCL14 (C-X-C motif chemokine ligand 14)
- SPARC (secreted protein acidic and cysteine rich)
- CCL2 (C-C motif chemokine ligand 2)
- MYCBP (MYC binding protein)
- PLCB4 (phospholipase C beta 4)
- GLIPR1 (GLI pathogenesis related 1)
- PDZK1 (PDZ domain containing 1)
- HMGCS1 (3-hydroxy-3-methylglutaryl-CoA synthase 1)
- UGCG (UDP-glucose ceramide glucosyltransferase)
- PRPS1 (phosphoribosyl pyrophosphate synthetase 1)
- EIF4E (eukaryotic translation initiation factor 4E)
- KAZN (kazrin, periplakin interacting protein)
- BEX1 (brain expressed X-linked 1)
- SMAD3 (SMAD family member 3)
- PDLIM4 (PDZ and LIM domain 4)
- ADD3 (adducin 3)
- CTSC (cathepsin C)
- SNRPG (small nuclear ribonucleoprotein polypeptide G)
- ATP1B1 (ATPase Na+/K+ transporting subunit beta 1)
- EBP (EBP cholestenol delta-isomerase)
- BNIP3 (BCL2 interacting protein 3)
- IGFBP4 (insulin like growth factor binding protein 4)
- CD24 (CD24 molecule)
- CD59 (CD59 molecule (CD59 blood group))
- NTRK2 (neurotrophic receptor tyrosine kinase 2)
- CYP1B1 (cytochrome P450 family 1 subfamily B member 1)
- GALNT2 (polypeptide N-acetylgalactosaminyltransferase 2)
- SLC3A1 (solute carrier family 3 member 1)
- LEF1 (lymphoid enhancer binding factor 1)
- ABAT (4-aminobutyrate aminotransferase)
- IDI1 (isopentenyl-diphosphate delta isomerase 1)
- PTGDS (prostaglandin D2 synthase)
- PDIA3 (protein disulfide isomerase family A member 3)
- PEG10 (paternally expressed 10)
- FNDC3B (fibronectin type III domain containing 3B)
- GPX3 (glutathione peroxidase 3)
- SDC2 (syndecan 2)
- RHOB (ras homolog family member B)
- QPRT (quinolinate phosphoribosyltransferase)
- G3BP2 (G3BP stress granule assembly factor 2)
- MAPK13 (mitogen-activated protein kinase 13)
- CORO1C (coronin 1C)
- DLC1 (DLC1 Rho GTPase activating protein)
- CDH2 (cadherin 2)
- RAB11FIP1 (RAB11 family interacting protein 1)
- FKBP14 (FKBP prolyl isomerase 14)
- TBC1D4 (TBC1 domain family member 4)
- CYTL1 (cytokine like 1)
- ALDH1A1 (aldehyde dehydrogenase 1 family member A1)
- CHST15 (carbohydrate sulfotransferase 15)
- PCP4 (Purkinje cell protein 4)
- PLOD2 (procollagen-lysine,2-oxoglutarate 5-dioxygenase 2)
- KCNJ16 (potassium inwardly rectifying channel subfamily J member 16)
- IL6ST (interleukin 6 cytokine family signal transducer)
- NEDD9 (neural precursor cell expressed, developmentally down-regulated 9)
- CSRP2 (cysteine and glycine rich protein 2)
- MOK (MOK protein kinase)
- OAT (ornithine aminotransferase)
- CD320 (CD320 molecule)
- TGFB2 (transforming growth factor beta 2)
- CTNNAL1 (catenin alpha like 1)
- SSR1 (signal sequence receptor subunit 1)
- IFT57 (intraflagellar transport 57)
- AMD1 (adenosylmethionine decarboxylase 1)
- PDIA6 (protein disulfide isomerase family A member 6)
- WNT5A (Wnt family member 5A)
- CXCL8 (C-X-C motif chemokine ligand 8)
- LOXL1 (lysyl oxidase like 1)
- PFKFB3 (6-phosphofructo-2-kinase/fructose-2,6-biphosphatase 3)
- MSMB (microseminoprotein beta)
- CCNA2 (cyclin A2)
- TGFBI (transforming growth factor beta induced)
- STK17B (serine/threonine kinase 17b)
